Gene list: CPC006 PC3 6H-uk 356618-10.0
Species: Homo sapiens
Database: Enrichr library LINCS L1000 Chem Pert
Set type: genes differentially expressed after treatment with a drug or compound
Resource: https://clue.io/

Up-regulated or higher (44):
- GMFB (glia maturation factor beta)
- CAPZA2 (capping actin protein of muscle Z-line subunit alpha 2)
- RAB11B (RAB11B, member RAS oncogene family)
- WASHC3 (WASH complex subunit 3)
- CPD (carboxypeptidase D)
- PNOC (prepronociceptin)
- DUSP7 (dual specificity phosphatase 7)
- MDN1 (midasin AAA ATPase 1)
- ADH5 (alcohol dehydrogenase 5 (class III), chi polypeptide)
- GPER1 (G protein-coupled estrogen receptor 1)
- PDGFRA (platelet derived growth factor receptor alpha)
- ASRGL1 (asparaginase and isoaspartyl peptidase 1)
- SYNRG (synergin gamma)
- CEP76 (centrosomal protein 76)
- IFT122 (intraflagellar transport 122)
- DYNLT3 (dynein light chain Tctex-type 3)
- MAP4K5 (mitogen-activated protein kinase kinase kinase kinase 5)
- ETF1 (eukaryotic translation termination factor 1)
- MAPKBP1 (mitogen-activated protein kinase binding protein 1)
- NPHP4 (nephrocystin 4)
- CCDC144A (coiled-coil domain containing 144A)
- PAX4 (paired box 4)
- BNC2 (basonuclin zinc finger protein 2)
- GRN (granulin precursor)
- CAPN9 (calpain 9)
- PPM1G (protein phosphatase, Mg2+/Mn2+ dependent 1G)
- CDH3 (cadherin 3)
- NKAPD1 (NKAP domain containing 1)
- FLNA (filamin A)
- APOA1 (apolipoprotein A1)
- FLJ42627 (uncharacterized LOC645644)
- ABR (ABR activator of RhoGEF and GTPase)
- CDH6 (cadherin 6)
- PRPF4 (pre-mRNA splicing tri-snRNP complex factor PRPF4)
- IDUA (alpha-L-iduronidase)
- ABI2 (abl interactor 2)
- CDC42EP1 (CDC42 effector protein 1)
- AKR1C3 (aldo-keto reductase family 1 member C3)
- LIMCH1 (LIM and calponin homology domains 1)
- SLC27A3 (solute carrier family 27 member 3)
- MAGI1 (membrane associated guanylate kinase, WW and PDZ domain containing 1)
- PLCE1 (phospholipase C epsilon 1)
- APOE (apolipoprotein E)
- MEAK7 (MTOR associated protein MEAK7)

Down-regulated or lower (41):
- GNAT1 (G protein subunit alpha transducin 1)
- CHKA (choline kinase alpha)
- CLCN7 (Cl-/H+ antiporter 7)
- GULP1 (GULP PTB domain containing engulfment adaptor 1)
- NBR1 (NBR1 autophagy cargo receptor)
- CEP135 (centrosomal protein 135)
- CTTN (cortactin)
- BCL7B (BAF chromatin remodeling complex subunit BCL7B)
- CHRNG (cholinergic receptor nicotinic gamma subunit)
- ANK2 (ankyrin 2)
- PLSCR1 (phospholipid scramblase 1)
- BHLHE40 (basic helix-loop-helix family member e40)
- ITM2B (integral membrane protein 2B)
- ERG (ETS transcription factor ERG)
- ADK (adenosine kinase)
- PTPRF (protein tyrosine phosphatase receptor type F)
- ASAP3 (ArfGAP with SH3 domain, ankyrin repeat and PH domain 3)
- NOS3 (nitric oxide synthase 3)
- C1orf56 (chromosome 1 open reading frame 56)
- CNMD (chondromodulin)
- KDELR2 (KDEL endoplasmic reticulum protein retention receptor 2)
- DLEC1 (DLEC1 cilia and flagella associated protein)
- ZNF91 (zinc finger protein 91)
- KIF18B (kinesin family member 18B)
- ARTN (artemin)
- ATP6V0A2 (ATPase H+ transporting V0 subunit a2)
- HNRNPH3 (heterogeneous nuclear ribonucleoprotein H3)
- GZMK (granzyme K)
- MEIS3P1 (Meis homeobox 3 pseudogene 1)
- ARHGAP35 (Rho GTPase activating protein 35)
- CDK10 (cyclin dependent kinase 10)
- ATF1 (activating transcription factor 1)
- NCR3 (natural cytotoxicity triggering receptor 3)
- AMDHD2 (amidohydrolase domain containing 2)
- MTMR7 (myotubularin related protein 7)
- CAP2 (cyclase associated actin cytoskeleton regulatory protein 2)
- SNHG20 (small nucleolar RNA host gene 20)
- AMOT (angiomotin)
- MAP2K2 (mitogen-activated protein kinase kinase 2)
- EN1 (engrailed homeobox 1)
- CENPM (centromere protein M)
